Silenced gene: TMSB4X
Species: Homo sapiens
Database: CM4AI KOLF21J CRISPRi Gene Perturbation Atlas, Harmonizome

Up-regulated genes (220):
ACSM4, ADAD2, ADAM29, ADAMTSL2, ADGRF5, ADH1B, AEBP1, AGAP2, AGR3, AIFM1, AKNAD1, ALDOB, AMER3, ANKRD30B, ANXA2R, ANXA8, APOH, AREG, ARHGEF3, ART4, ART5, ASB10, ATP6V1E2, B4GALNT1, BNIP3,
BPIFB3, C17orf75, C1QL4, CAPN9, CARD6, CARD9, CARMIL3, CCDC12, CCDC197, CD1C, CD226, CD274, CD80, CD99L2, CDK11B, CDKN2C, CFAP299, CFAP47, CFB, CHRNB3, CIB3, CIDEA, CLDN2, CLDN34, CLEC18A,
CLEC1A, CMTM5, COL3A1, COXFA4L3, CST11, CXorf58, DDX53, DIO3, DIRAS2, DNASE1L3, DOK7, DRD5, EDN3, EGR3, ETV3L, ETV7, F9, FAM32A, FAM3D, FCN3, FGF7, FOXR1, FRG2C, FUT6, G0S2,
GDF10, GJD4, GMPR, GP1BB, GPBAR1, GPR132, GPR21, GPR84, GPRC5D, GRIN1, GSC2, GSTA1, H2BC14, H3C14, HAS3, HLA-DPB1, HLX, HRG, HTR1B, IL1RAP, IL2RG, IL33, IRX1, ISL2, ITGBL1,
JCHAIN, KANK4, KCNU1, KLHDC1, KRT78, LAMB3, LCT, LIPJ, LRRC24, LTK, MAF, MCHR2, MEIKIN, MILR1, MMP12, MS4A6E, MSR1, MUC13, MYH6, MYOC, MYOM3, NAPB, NEU4, NEUROD2, NIM1K,
NT5DC4, NXF3, NXPE1, NXPH3, OR10H1, OR3A1, OR51L1, OR7A10, ORM2, OXT, PAX8, PCDHGA11, PEAK3, PEX7, PKMYT1, PMP2, PNLIPRP3, PNMA6F, PNPLA1, PPP1R3G, PROK1, PRR22, PRR35, PSG8, PSRC1,
PUDP, RAPSN, RFX7, RGL3, RIF1, RIPOR3, ROPN1, RRAD, RSPH10B, RSPH4A, RTN2, S100B, SCGB3A1, SELENOP, SELPLG, SERPINA6, SGCA, SLC22A10, SLC34A3, SLC40A1, SNIP1, SOX6, SPINK6, SPINK7, SPMIP11,
SRPRB, SRSF12, STOML3, SYNGR4, TBXT, TCAF1, TCF21, TEX29, TG, TGM1, TGM3, TGM4, TKTL1, TKTL2, TNFRSF11A, TNFRSF13B, TPPP3, TRIM22, TRIM77, TRIML1, TTC22, TUBB, TYRP1, UGT1A6, ULBP1,
USE1, VGLL1, VKORC1, VWA5B2, WFDC5, WFDC9, WNT9B, YIPF6, ZAR1L, ZC3H12D, ZNF394, ZNF444, ZNF503, ZNF541, ZNF575, ZNF831, ZNF875, ZPLD1, ZSCAN26, ZSCAN4
